Organism: Homo sapiens
Source: CM4AI KOLF21J CRISPRi Gene Perturbation Atlas, Harmonizome

Up-regulated genes (257):
RIPK4, MINDY4B, ABCC11, OXNAD1, RNF20, PTAFR, ARHGDIG, CYP27B1, STARD5, SHOX2, RAPGEF4, MAGED4, NADK2, FLACC1, FRRS1L, NECTIN3, ADGRD1, TAC1, CHRNA10, GALNT5, ATG9B, AUTS2, FLRT3, SHANK1, SEMA6A,
CCDC184, CRYBA1, EFCAB12, SPON2, SPATS1, YBX3, GPR17, NPIPB7, NUSAP1, RASD1, CATSPERT, SP7, FZD8, GALM, DAPP1, PDCD2L, KRT86, FGF22, LMOD3, TFAP2B, RASGRF1, SAMD5, SLC25A37, ARMCX5-GPRASP2, CFAP58,
P4HTM, ZNF43, PROZ, NR1I3, ZAR1L, OOSP1, LRRC9, CFAP57, SLC10A4, TMEM179, USP1, PCDH17, IFI35, KCNJ9, ASAH2, MOS, PAPOLG, CLCNKA, OCSTAMP, CEBPA, TNN, COL4A4, CA1, KCNA6, ADAMTS18,
ELFN1, LAMB4, CSAG3, CRYBB3, OR8D4, ROBO2, ABCB1, PRCC, MYO16, COL17A1, ZFYVE26, C1QTNF7, PCDHGA7, SCNN1B, C1RL, LYZL4, IZUMO1, LURAP1L, MSANTD1, TRAPPC14, GJA9, LCT, FOXP2, CARD18, COBL,
PTGS1, ALG10B, DNAJC2, H4C1, DRP2, UBE2D2, LONRF2, FLNC, SMARCA2, OTX1, PSKH2, POU4F1, CBFA2T3, TDRD1, LRRD1, ZNF726, ZNF507, AHSG, RIIAD1, DRC7, OR2A7, POM121L2, TSLIG3A, SERTM1, TMC3,
ELL3, SPESP1, IL31RA, CYP2E1, TRPV6, COX4I2, TUBB3, TMIE, MYL4, SLC5A5, TOGARAM2, CSF1R, TSEN54, TGM4, OPRM1, CTCFL, CXCL14, PPEF1, HSD11B1, POGZ, VSTM5, CFAP99, RHCE, CAPN3, P2RX1,
C3orf80, ACE, FAM209A, XCL1, GRM2, DNAAF19, CH25H, RNF112, REXO5, CHST1, LRRC63, GOLGA8N, PPCS, C1orf232, HNF1A, PPP1R1A, DPYSL3, DCAF12L1, TCIRG1, OXCT2, NTAQ1, AOAH, ROBO3, VWA3B, ABCA3,
GAL3ST2, SPATA31H1, GDPD3, BTBD8, UBE2W, RAD21L1, PCDHA7, DCAF11, ZAN, SLC12A3, GOLGA8B, ITPKC, NOTCH2NLA, DPYSL4, STARD6, MORN1, DCLK2, NTRK2, NPIPA6, PRM1, IL17D, ZNF546, ARHGEF7, FKBP2, PROC,
APOBEC4, CTSS, DCAF12L2, C11orf16, JPH1, ENTPD1, DDX39A, LRRN4CL, RUFY4, SHISA3, DACH1, IL11RA, STBD1, CFAP45, CPEB4, ZNF319, RGS11, CER1, EFCAB3, FKTN, OR2B6, L3HYPDH, LY6G6D, A1CF, DND1,
SEMA3E, ALX3, MC1R, THEM5, GAS2L2, ESPL1, IL1A, CLSTN2, SDC4, GRIN1, ADAM33, RYR2, POPDC2, PAG1, CHL1, ITGA5, STAB2, FSTL3, SPACA9, STRIT1, GPR146, PARP1, ATP7A, IL23A, PLPP4,
RUMY3, PKD2L1, SCG2, DMRT1, ZNF580, HSD3B7, BPHL

Silenced gene: NOXO1
